Set: Skatole
Species: Homo sapiens
Database: Enrichr library LINCS L1000 Chem Pert Consensus Sigs
Set type: genes differentially expressed after treatment with a drug or compound
Resource: https://maayanlab.cloud/sigcom-lincs/#/Download

Up-regulated or higher (244):
ABCC1, ABHD17A, ABLIM1, ACAD8, ACD, ACOX2, ACTA2, ADA, ADARB1, ADIRF, ADORA2B, AKR1B1, AKR1C2, ALDH1A3, ANPEP, ANXA2, AP1S2, ARAP3, ARL6IP5, ATP6V0E2, AZGP1, BCAM, BCL3, BID, BIK,
BSG, BST2, BTG3, C3, CALR, CBR4, CBX1, CD74, CDC42SE1, CDK12, CFB, CHI3L1, CHRDL1, CNOT3, COCH, COG7, COL4A6, COL5A1, COLEC12, CORO1A, CRABP1, CRABP2, CRIP1, CST6, CSTB,
CX3CR1, CXADR, CYB5A, CYP1A1, DCUN1D4, DNAJA3, DNTTIP2, DSP, DUSP2, DVL3, ECHDC2, EFHD1, EIF4G1, EMP3, FABP4, FABP5, FASTKD5, FBXW2, FCGBP, FGFR3, FLNA, FN1, FNBP1, G6PD, GABRE,
GAS1, GATA3, GDE1, GEMIN4, GLA, GOLGA8A, GOLGA8H, GPATCH8, GRPEL1, GSDME, GSPT1, GSR, GSTM3, GTF3C1, HACD1, HERC5, HLA-B, HMG20B, HOXB2, HPGD, HSPA8, IER3, IFI44L, IFI6, IFIT1,
IFIT3, IFITM1, IFITM2, IFITM3, IGFBP2, IL6R, IQGAP2, IRF7, ISG15, ITGB2, JMJD6, KCTD12, KDM6A, KIAA0232, KRT14, KRT17, KRT18, KRT23, LAMP3, LAP3, LGALS3, LGALS3BP, LITAF, LSM1, LTBP3,
LY6E, MCCC2, MCM10, MGRN1, MPHOSPH8, MSL1, MX2, MXRA7, MYBPC1, MYD88, NAT1, NCAPD3, NINJ1, NISCH, NKX3-1, NOP16, NOP56, NPIPA1, NPRL2, NQO2, NUP62, NXF1, NXN, OAS2, OAS3,
OASL, OLFML2A, PAXBP1, PBX3, PDXDC1, PFN2, PHF11, PHLDA2, PI3, PIEZO2, PIGG, PILRB, PIR, PLAC8, PLEKHF1, PLSCR3, PLTP, PMP22, POLR2L, PPID, PPL, PRDX1, PRMT1, PRPF4, PRR5,
PSMD10, PSME3, PUDP, RAB4A, RAB9A, RAD9A, RBMS1, REG3A, RHOF, RPP38, RPS6KA1, RSAD2, RUNX3, S100A10, S100A2, S100A7, SCAMP4, SCML1, SF3A2, SKP1, SLC16A1, SLC22A5, SLC25A15, SLC39A6, SLC5A6,
SLC7A6, SLC9D1, SMAD7, SMC1A, SNX11, SOD1, SPINK2, SS18L1, STK26, STOM, SULT1A1, SULT1A2, SYNGR2, SYNM, TCFL5, TCTA, TEAD1, TGFB1, THAP11, TIMP3, TKTL1, TMBIM6, TMEM259, TNC, TNFAIP2,
TNFSF10, TNIP2, TPM2, TPM4, TRAPPC3, TRIAP1, TRIP10, TUBB2A, UBA1, UBE2A, UBE2G2, UBFD1, UGDH, USP7, XAF1, YTHDF1, ZBED4, ZFP36L2, ZNF264

Down-regulated or lower (245):
MARCKS, ELF3, CD1E, XYLT1, SCG5, BAZ2B, AZIN1, TACSTD2, TMEM158, STC1, PLN, ACTR3, TSPAN12, NUDCD3, NAV2, MAP7, NANS, HERPUD1, OSBPL10, APOLD1, SCN3A, CD55, NCALD, SORL1, ASNS,
SUPT3H, GOT1, C4BPA, RAPGEF5, CTNNA2, NR4A1, CD1B, CCNB2, CYFIP2, ZFPM2, SLC24A3, DLC1, CAV2, MAOA, JCHAIN, KLF5, PCDH9, HAVCR1, RABGAP1L, MANSC1, NRCAM, PRUNE2, PRKACB, CCDC91, ITFG1,
TSC22D1, FOXG1, PLCB1, NEFM, PTPRN2, ATP8A1, WDR7, LDB2, OLFM4, LAMP5, ATP2A3, HOXC6, RPS4Y1, RAD23B, PTBP2, IDO1, TSPAN13, MAP4K4, GBE1, ELOVL6, MATN2, QPCT, SERPINE2, ENOPH1, ADGRL3,
STAR, HEPH, NAP1L3, PPP2R5C, VNN1, MRPL15, MMP7, PTPRD, MOXD1, NLGN1, DOCK9, PDE10A, PLCB4, P3H2, TM4SF1, DDIT3, DLK1, TEX10, TMEM176B, RAP1GAP2, PDZRN3, QKI, ANXA3, LCN2, DSG2,
PPP3CA, RND3, PIGK, PLPP3, AOC1, NMNAT2, GNAQ, BAD, MBNL1, MEIS2, PLEKHA5, ADGRF5, ITGA6, NMU, LYZ, ANK2, FBXL7, CCN2, NEDD9, TCL1A, SRPK2, DNAJC12, PEG3, SERP1, PXDC1,
GULP1, DPYSL2, NFASC, TSPYL5, HMGA1, SLC39A8, SLC3A1, SKAP2, PCSK1, NCAM1, ACP5, G0S2, SLCO4C1, ST6GALNAC5, S100P, PDZK1IP1, CDC20, PCP4, DNAJB4, ZBTB20, FLRT3, DKK3, RAPGEF4, VLDLR, SFRP1,
GALNT3, NLGN4X, DACH1, CDS1, CTSS, PXMP2, RUFY3, MSLN, PIP5K1B, PAEP, MAP3K5, RTN1, CX3CL1, FZD10, GNG11, CALB1, TCIM, GATA6, PON2, ZHX2, TFPI2, TFPI, CD79A, F3, ADK,
KCNK3, LEFTY1, PCCA, CACNA2D3, ARMCX1, COX7A2L, ZFAND1, FAM13A, CYP39A1, RGS7, WWP2, NPY1R, OS9, NRP1, IGFBP5, LEF1, DLD, CACNA1D, KRAS, CPB1, HMGCS2, INHBA, AHSP, KLF6, SFTPB,
NEBL, PDE2A, SLC6A14, GPM6A, SFTPA2, PPP2R3C, RPS6KA2, TESC, BLNK, CNPY3, S100A12, RGS4, CDKN2C, QSOX1, TIMM9, GPR37, PSD3, ARHGEF9, SLC35A3, BANK1, GEM, PPM1B, DIRAS3, SHMT2, PROM1,
PDK4, GSTA1, LRRC17, CLDN10, DNM3, TMEM176A, ARHGAP5, BHLHE41, STX7, CD200, MNS1, FZD6, SULT1C2, MGLL, C7, ACSM3, PID1, GRIA2, TCF21, KCNJ16
